Gene set: BA-34-BQ43_0.1uM
Species: Homo sapiens
Database: Harmonizome dataset NIBR DRUG-seq U2OS MoA Box Gene Expression Profiles
Description: Dose=0.1uM, Azd-1152hqpa, Aurora-C (ARK3) Kinase Inhibitors;Inhibitors of Signal Transduction Pathways;Aurora-B (ARK2) Kinase Inhibitors;Antimitotic Drugs targeting AURKC, AURKB (Novartis, 16007391)
Link: https://pubchem.ncbi.nlm.nih.gov/compound/16007391
Set type: drug perturbation
Association: gene-drug perturbation associations by differential expression of gene following drug perturbation
Measurement: gene expression by RNA-seq

Increased expression (87):
CDPF1 FDXR BAX VAPA TIMP1 RPL41 SNRPD2 RPS5 MRPL36 RPL19 NECTIN4 RPL18 C19orf33 NME1 RPS15 RPS3 RPLP2 NDUFAF8 KRT18 RPL18A S100A2 KRT17 MVP RPS19 RPL38
GDF15 S100A6 PHPT1 RPL37A ATOX1 MT2A EIF3G RPL13A PHLDA3 NINJ1 GPX1 MYL12B RPS18 SSR4 SYTL1 ROMO1 GAPDH RPL36 GSDMD PARD6G FAU RPL8 NDUFA3 TSTD1 RPL28
NME1-NME2 SDC4 RPL37 RPS7 FIS1 SERTAD1 HMGA1 NUPR1 RPL11 DHPS NDUFA13 IL18 BLVRB RPL35 UBA52 MZT2A NNMT COX4I1 TNFRSF10B RUVBL2 ELOB REXO2 FHL2 RPS10 MT1E
TIMM8B CST3 ETV4 DOK7 MRPL13 NDUFA11 TUFM RPS14 ETHE1 GSTP1 TIMM10 BTG2

Decreased expression (57):
HSPA1A MARCKSL1 UCKL1 BIRC5 MCM6 MCM3 RRM2 HJURP CBX2 TPM1 EDIL3 RILPL1 N4BP2L2 MELK TMEM138 TTF2 KDM2B CSDE1 CXCL14 HDLBP PDCD6IP ANO2 GLS2 RBMS2 PIF1
CDK2 TMED8 SCD DTD1 NLN EPHB2 KIF4A BMP4 REPS1 TOP2A ARL6IP1 TWF1 CANT1 RMND1 ACP2 SOCS1 HACD3 NEK6 SSR1 CEP55 MPHOSPH8 PIMREG FBXO7 ARHGEF39 PKN3
LSM14B TMEM158 KIF23 SAPCD2 SRSF2 CDC6 SV2A
